Organism: Homo sapiens
Source: Enrichr library LINCS L1000 Chem Pert
Set type: genes differentially expressed after treatment with a drug or compound
Resource: https://clue.io/

Up-regulated or higher (109):
AASS ABAT ABCA1 ABCC6 ABCC8 ADGRB2 ADRA1A AHNAK AKAP9 ALDOB AMACR AMT AMZ2 ANK1 ANKRD12 ANXA2P1 ANXA2P2 APBB2 APEH ARFRP1 ARHGAP12 ARHGAP25 ARPC2 ATP5F1C ATRAID
ATRX B3GALT1 BAG4 BBS4 BCR BHLHE40 BNC2 BTN3A3 C11ORF48 C1orf56 CACFD1 CAPZA2 CASKIN2 CCR3 CCR9 CD40 CD81 CDC40 CDHR1 CLN3 CTSS DNAI2 DNASE1L1 DTNB EDEM3
EP300 ERAP1 ERGIC3 ERLIN1 ESR1 FAM149B1 FDFT1 FH GAS2 GBE1 GIPR GNL3LP1 GYG2 GYS1 HADHA HEBP1 HNRNPH2 HOXA11 HSPH1 IFT122 IGHM IL16 ILK IPO9 KCND3
KCNK1 KIAA0753 LOC100170939 LOC389906 LOXL1 LYRM1 MAP2K4 MBNL2 MELK METTL4 MISP MYO1F NFKBIA NOC2L PCCB PDGFRA PIGH PMM2 PROS1 PRPF18 PTK2B PTN RAC2 RPAP1 SEC63
SH3BP5 SMC1A SYNGR3 SZRD1 TAFAZZIN TMEM258 UBQLN2 USP14 ZC3H7B

Down-regulated or lower (70):
ABCC5, ABCG1, ACKR4, ADD3, ADGRG1, AKR1C1, ALDH3B1, ALDH6A1, ANK1, ARL6IP4, ASMT, ASPN, ATP2A3, BMAL1, CAP2, CAPN9, CASP10, CCNC, CD24, CLIC4, COIL, COL1A1, COX7C, CPA2, CTNNA1,
CYP51A1, DBP, DCBLD2, DCP1A, DNAJA2, DPT, DYNLL1, EHBP1, EID1, ETF1, FBRS, FOXN1, FZD9, GABBR1, GAPDH, GPR161, IMPDH1, ISL1, ITGA7, KLK13, MRPL24, MTCL1, NET1, NME8, NPAS1,
NR2E3, NRP1, P2RY14, PHKB, PIP4K2B, PPIB, PRCP, PSMB10, PVR, QKI, QTGAL, RAB31, RREB1, TM4SF1, TMEM109, TOR1AIP1, TRAPPC6A, WIPF2, YRDC, ZNF79

Gene set: CPC008 MCF7 24H-ncgc00182380-01-10.0
